Organism: Homo sapiens
Source: Enrichr library LINCS L1000 Chem Pert
Set type: genes differentially expressed after treatment with a drug or compound
Resource: https://clue.io/

Up-regulated or higher (146):
- ACKR4 (atypical chemokine receptor 4)
- ACTB (actin beta)
- ADAP1 (ArfGAP with dual PH domains 1)
- ADD3 (adducin 3)
- AHCYL2 (adenosylhomocysteinase like 2)
- AIRIM (AFG2 interacting ribosome maturation factor)
- AKR1C2 (aldo-keto reductase family 1 member C2)
- ALAD (aminolevulinate dehydratase)
- ALAS1 (5'-aminolevulinate synthase 1)
- AMHR2 (anti-Mullerian hormone receptor type 2)
- ANGEL2 (angel homolog 2)
- ANK3 (ankyrin 3)
- AOX1 (aldehyde oxidase 1)
- APBA1 (amyloid beta precursor protein binding family A member 1)
- APBB2 (amyloid beta precursor protein binding family B member 2)
- APOE (apolipoprotein E)
- AQP4 (aquaporin 4)
- ARHGAP11A (Rho GTPase activating protein 11A)
- ARHGAP28 (Rho GTPase activating protein 28)
- ARIH1 (ariadne RBR E3 ubiquitin protein ligase 1)
- ATAD2 (ATPase family AAA domain containing 2)
- ATF4 (activating transcription factor 4)
- ATP6V0A2 (ATPase H+ transporting V0 subunit a2)
- ATXN10 (ataxin 10)
- ATXN2L (ataxin 2 like)
- BIRC2 (baculoviral IAP repeat containing 2)
- BIRC5 (baculoviral IAP repeat containing 5)
- BMP10 (bone morphogenetic protein 10)
- BMP15 (bone morphogenetic protein 15)
- BNIP3 (BCL2 interacting protein 3)
- C11orf71 (chromosome 11 open reading frame 71)
- C1orf35 (chromosome 1 open reading frame 35)
- C6orf120 (chromosome 6 open reading frame 120)
- C9ORF38
- CA12 (carbonic anhydrase 12)
- CA14 (carbonic anhydrase 14)
- CACNA1D (calcium voltage-gated channel subunit alpha1 D)
- CALCRL (calcitonin receptor like receptor)
- CAMK2B (calcium/calmodulin dependent protein kinase II beta)
- CASQ2 (calsequestrin 2)
- CBX1 (chromobox 1)
- CCDC144A (coiled-coil domain containing 144A)
- CCDC59 (coiled-coil domain containing 59)
- CCKBR (cholecystokinin B receptor)
- CCNA1 (cyclin A1)
- CCNA2 (cyclin A2)
- CD164 (CD164 molecule)
- CDKN2A (cyclin dependent kinase inhibitor 2A)
- CDS2 (CDP-diacylglycerol synthase 2)
- CEP68 (centrosomal protein 68)
- CES2 (carboxylesterase 2)
- CFAP298 (cilia and flagella associated protein 298)
- CHMP4A (charged multivesicular body protein 4A)
- CLDN15 (claudin 15)
- CLU (clusterin)
- COL18A1 (collagen type XVIII alpha 1 chain)
- COL1A1 (collagen type I alpha 1 chain)
- CREBL2 (cAMP responsive element binding protein like 2)
- CREG1 (cellular repressor of E1A stimulated genes 1)
- CRH (corticotropin releasing hormone)
- CRISP1 (cysteine rich secretory protein 1)
- CTNNA1 (catenin alpha 1)
- CUL4B (cullin 4B)
- CYC1 (cytochrome c1)
- CYP51A1 (cytochrome P450 family 51 subfamily A member 1)
- DAG1 (dystroglycan 1)
- DDX42 (DEAD-box helicase 42)
- DHRS12 (dehydrogenase/reductase 12)
- DMWD (DM1 locus, WD repeat containing)
- DNAH3 (dynein axonemal heavy chain 3)
- DNASE1L3 (deoxyribonuclease 1L3)
- DR1 (down-regulator of transcription 1)
- DST (dystonin)
- EDA (ectodysplasin A)
- ENSA (endosulfine alpha)
- EPOR (erythropoietin receptor)
- ERG (ETS transcription factor ERG)
- F10 (coagulation factor X)
- F7 (coagulation factor VII)
- FAH (fumarylacetoacetate hydrolase)
- FBN1 (fibrillin 1)
- FBXO24 (F-box protein 24)
- FGF8 (fibroblast growth factor 8)
- FOXJ1 (forkhead box J1)
- FOXN3 (forkhead box N3)
- FRS2 (fibroblast growth factor receptor substrate 2)
- FZD9 (frizzled class receptor 9)
- GADD45A (growth arrest and DNA damage inducible alpha)
- GHR (growth hormone receptor)
- GNAQ (G protein subunit alpha q)
- GOLGA1 (golgin A1)
- GP6 (glycoprotein VI platelet)
- GRK6 (G protein-coupled receptor kinase 6)
- GTF2H3 (general transcription factor IIH subunit 3)
- H2AX (H2A.X variant histone)
- HERC6 (HECT and RLD domain containing E3 ubiquitin protein ligase family member 6)
- HFE (homeostatic iron regulator)
- HMOX2 (heme oxygenase 2)
- HOMER3 (homer scaffold protein 3)
- HSPH1 (heat shock protein family H (Hsp110) member 1)
- HTR5A (5-hydroxytryptamine receptor 5A)
- IDS (iduronate 2-sulfatase)
- IGHM (immunoglobulin heavy constant mu)
- ITIH3 (inter-alpha-trypsin inhibitor heavy chain 3)
- ITSN1 (intersectin 1)
- JAG2 (jagged canonical Notch ligand 2)
- JUND (JunD proto-oncogene, AP-1 transcription factor subunit)
- KCNQ1 (potassium voltage-gated channel subfamily Q member 1)
- KDM6A (lysine demethylase 6A)
- KIF18B (kinesin family member 18B)
- KLHL26 (kelch like family member 26)
- MACROH2A1 (macroH2A.1 histone)
- MAP3K4 (mitogen-activated protein kinase kinase kinase 4)
- MCOLN1 (mucolipin TRP cation channel 1)
- MIA2 (MIA SH3 domain ER export factor 2)
- MLLT11 (MLLT11 transcription factor 7 cofactor)
- NIBAN1 (niban apoptosis regulator 1)
- NKAPD1 (NKAP domain containing 1)
- NOL3 (nucleolar protein 3)
- NOLC1 (nucleolar and coiled-body phosphoprotein 1)
- NOTCH1 (notch receptor 1)
- NPTN (neuroplastin)
- NRF1 (nuclear respiratory factor 1)
- NRG1 (neuregulin 1)
- NRXN2 (neurexin 2)
- NSG2 (neuronal vesicle trafficking associated 2)
- P4HTM (prolyl 4-hydroxylase, transmembrane)
- PAGR1 (PAXIP1 associated glutamate rich protein 1)
- PATJ (PATJ crumbs cell polarity complex component)
- PLXDC1 (plexin domain containing 1)
- PRCP (prolylcarboxypeptidase)
- RELB (RELB proto-oncogene, NF-kB subunit)
- RETREG2 (reticulophagy regulator family member 2)
- SLC14A2 (solute carrier family 14 member 2)
- TAF7L (TATA-box binding protein associated factor 7 like)
- TAF9B (TATA-box binding protein associated factor 9b)
- TBC1D9B (TBC1 domain family member 9B)
- TCP11L1 (t-complex 11 like 1)
- TEDC2 (tubulin epsilon and delta complex 2)
- VCAM1 (vascular cell adhesion molecule 1)
- WDR7 (WD repeat domain 7)
- XK (X-linked Kx blood group antigen, Kell and VPS13A binding protein)
- ZNF586 (zinc finger protein 586)
- ZNF821 (zinc finger protein 821)
- ZNF83 (zinc finger protein 83)
- ZNF91 (zinc finger protein 91)

Down-regulated or lower (142):
H2AC8, PCM1, MST1R, ATP5MG, GPRASP3, ARAP2, PRR14L, ERAP1, ATP6V0E2, GNA11, CROCC, TSPAN4, CDC14A, TAFAZZIN, B4GALT3, BMP4, CHD3, ASMT, TNFRSF4, MPP3, C11ORF48, TMPRSS3, EP300, GABRB1, CLEC7A,
RFX5, CCNP, EIF1B, ANXA2P3, COX5B, AIMP2, MTCL1, RAC2, ASGR1, LOC100170939, EHMT1, ATP9A, JMJD6, ERLIN1, AKR1C1, CYSLTR2, CCDC92, SH3BP5, CLN8, GNAT1, PRKAR1B, ZNF395, CD81, METTL4, APOBEC3G,
CCL5, PIGV, BIN1, BBS4, TMCO1, GOLPH3, FHL2, BHLHE40, CDKN1C, ADM, AKT3, AHR, USP14, ERGIC3, TSKU, BAZ2A, EIF5A, CCNF, CYTH1, DMAC2L, GABRR2, PCLAF, KCND3, TMEM258, ACSBG1,
CCDC88A, PGGT1B, POLR2E, LDB3, DOCK6, BAHCC1, CTNS, BMP6, CCDC15, BAIAP3, ARHGAP25, CRHR2, RPAP1, CD207, XBP1, NOP56, AGK, ACTN4, INO80B, ADAM11, OR7A5, ARMH3, CISD1, APBB2, ARL3,
CYP1A1, BNC2, ATP2C1, ILK, CLN3, INHBE, ARID5B, PUS7L, CASKIN2, CSPG5, FPGT, ADCY2, AURKA, METRN, DIAPH1, PRR15L, TUBB6, LMX1B, STXBP1, LPGAT1, GHITM, GTF2H5, IFNA2, NOC2L, AKTIP,
LAX1, B3GALT1, AASDHPPT, DRAM1, ATP6V1D, GRIN1, CDHR1, FDFT1, DAXX, NRAS, NPR2, GIPC1, CRYBB1, ADSL, CDK5RAP3, VPS72, DNAJC4

Gene list: CPC017 A549 6H-vorinostat-10.0
